Organism: Mus musculus
Source: Enrichr library RNAseq Automatic GEO Signatures Mouse
Set type: genes differentially expressed between conditions of a GEO RNA-seq study

Up-regulated or higher (250):
Abca3, Abca8b, Abcd2, Abtb2, Acer2, Acot2, Acsm2, Adgre1, Ahr, AI607873, Anxa8, Apcs, App, Aqp1, Arhgef2, Arhgef26, Asns, Tat, Atf3, Atf5, Atp6ap2, Atrn, Axin2, Baiap2, Baiap2l1,
Bco1, Bmal1, Bmp7, Bub1b, Ca2, Calcrl, Ccdc171, Ccnd1, Cd163, Cd55, Cd63, Cdc42bpa, Cdh1, Cdkn1a, Cebpg, Cemip2, Ces4a, Chka, Clcn5, Cln6, Cln8, Cobl, Col13a1, Col4a3, Cpeb2,
Cpne2, Csad, Csf2ra, Ctsl, Cyb5r1, Cyp17a1, Cyp1a2, Cyp2a22, Cyp2b10, Cyp2f2, Cyp39a1, Cyp4a14, Cyp4a31, Cyp51, D630045J12Rik, Desi2, Dhcr7, Dnaja3, Dnmbp, Dpp9, Dusp3, Egr1, Ehd3, Ehhadh, Ell2,
Epha2, Erdr1x, Ern1, Fads2, Fam135a, Fam89a, Fgf21, Flt4, Fmn1, Fmnl2, Foxo1, Frmd4b, Galnt2, Gdf15, Ghitm, Ginm1, Gldc, Gm10171, Gm10259, Gm12178, Gm14288, Gm17131, Gm20547, Gm28036, Gm28437,
Gm45234, Gm5940, Gm8741, Gpat3, Gpd2, Gpnmb, Gramd1c, Gsta2, Gstm3, Hmgcr, Hmgcs1, Hrk, Hsd17b7, Hsdl2, Hspa9, Hspe1-ps2, Idi1, Ifrd1, Igfbp1, Igha, Igsf11, Il1r1, Il6ra, Irf2bp2, Klf13,
Klf6, Klf9, Klhl25, Lipg, Lonp1, Lpin1, Lpin2, Lrfn3, Lrrc8b, Lss, Mab21l3, Maoa, Marchf1, Mcm6, Megf9, Mmd2, Mme, Mrc1, Mreg, Msmo1, mt-Nd2, mt-Nd4l, Mthfd2, Mthfr, Mup18,
Mup8, Mylip, Myo1c, Nadk, Ncoa4, Ndrg1, Niban1, Nipal1, Nktr, Nsdhl, Nt5dc2, Nupr1, Oas1a, Pabpc4, Pard3b, Paxip1, Pck1, Pde2a, Pdzd4, Per1, Phaf1, Phospho1, Pi4k2b, Pik3ap1, Pim3,
Pkp1, Pla2g12a, Plekha1, Plxnc1, Ppm1h, Pprc1, Prmt2ip, Psat1, Ptger1, Pvr, Rab11fip4, Rad54l2, Rap1gap2, Rapgef2, Rapgef4, Rbbp8, Rcc2, Rdh11, Rfk, Rnf24, RP23-325D10.3, Rpl30-ps10, Sall1, Sema3f, Sgk1,
Siglec1, Sik3, Slc19a2, Slc35f2, Slc35g1, Slc38a2, Slc3a2, Slc41a3, Slc45a3, Slc7a2, Slc7a5, Smad9, Sort1, Sowahb, Spart, Sqle, Srrm4, Sspo, St3gal5, Stab1, Sult1c2, Sult5a1, Susd6, Tbc1d30, Tbc1d8,
Tbx2, Me1, Tenm3, Tenm4, Tgfa, Tmc7, Tmprss2, Tpbgl, Tpt1-ps3, Trib3, Trp53inp1, Trp53inp2, Tsku, Tuba8, Twist1, Uap1l1, Ugt1a9, Usp6nl, Vcam1, Vdac3-ps1, Vipr1, Vmn2r3, Vps37b, Vtcn1, Zbtb16

Down-regulated or lower (250):
Col5a3 Slc39a4 Ttn Osbpl3 Atp11a Serpina12 Fam47e Klhl31 Dcxr Slc43a1 RP23-74O12.8 Zfp991 Ugt2b38 Pln Derl3 Thrsp Albfm1 Chpt1 Aifm3 Wfdc2 Adgrv1 Dop1b Mpst Myl2 Fabp1
Rpl10a-ps1 Gstm2 Cyp2d40 Adissp G0s2 Spc24 Orm3 Wbp1 Hp Mybpc3 Ugt2b1 Ak2 Csrp3 Aire Steap4 Sema5b Lrg1 Fbxo40 Id2 Zfp707 Gna14 Hes6 Fabp2 Lars2 Tgm1
Kcnj3 Mid1ip1 Gnat1 Cyp2c67 Inmt Ces2c Sucnr1 Prl8a1 Hhex 2200002D01Rik Cnmd Slc15a5 Mup12 Madd Bhmt Cyp26a1 Ca3 Gm10221 Cers6 Actc1 Khk Akip1 Myl3 Kcp Hspb6
Olig1 Fhod3 Zap70 Gm4956 Krt18 Tnni3k Tnni3 Pex11g Resf1 Cd4 F7 Cidea Stap1 Zfp1007 Mup3 Alas2 Scd1 Etfbkmt Zfp979 Erdr1x Acbd4 Cfd Lad1 Qprt Slc10a2
Sult1e1 Cep70 Keg1 Obp2a Lgals1 Tpm2 Moxd1 Chlsn Tmem184a Lcn2 Smim19 Cited2 Nxpe2 Apoa4 Apol7a Hsd3b2 Ebpl Tmem176a Hcn3 Serpina11 Adh6-ps1 Dntt Bco2 Tsc22d1 Ckmt2
Cyp21a1 Slc25a4 BC048546 Sgcg H3f3b Slc2a5 Zfp993 Or5au1 Srebf1 Pecr Spsb2 Igfbp5 Lrtm1 Tmem19 Il13ra1 Dct Pdcd4 Lmod2 Asb18 Oat Mcm10 Zfp992 Dhrs1 S100a10 Mup21
Pnldc1 Sult1b1 Glo1 Arrdc3 Hectd2 Myom1 Ggact Saa1 Serpina3m Hspb7 Ifitm2 Col27a1 Aqp8 Myh6 Nat8 Rgs12 Pnpla1 Haao Itgb1bp2 Hnmt Ces2a Saa2 Gm13244 Acat3 Ldb3
Hsd17b10 Fitm1 Bmyc Cyp2d9 Socs2 Ces2b Ces2e Cd59a Cimap1b Cyp2c37 Nudt14 Eepd1 Rasgrp2 Rgn Adh1 Eno1b Orm2 Clcn2 Akr1c20 Mapk15 Xbp1 Pdilt Capn8 Smpd3 Gm14308
Ropn1l H2-Q1 Zmat2 Mlip Paqr7 Lipe Apoc2 Cyp2c23 Rorc Dbp Zfp1003 Tnnt2 Hyi Mup20 Edem2 Fgl1 Macrod1 Orm1 Emc9 Gins2 Mb Tmie Angptl8 Slc41a2 Tcea3
Serpina4-ps1 Fahd1 Serping1 Cldn3 Clstn3 Tifa Dnph1 Slc27a1 Bhlhe41 Rcan2 Aatk Txnip CH25-588N10.2 Ces1e Gstp-ps Tmod1 Plekhb1 Itih3 Gm7694 Yipf7 Gpc1 Mgst1 Lhpp Syt3 Slc22a28

Gene set: Effects Uab126 Liver Gene GSE108192 1
Study: GSE108192
